# BRD-K74216068

Organism: Homo sapiens
Source: Harmonizome dataset LINCS L1000 CMAP Chemical Perturbation Consensus Signatures
Set type: small molecule perturbation
Association: gene-small molecule associations by differential expression of gene following small molecule perturbation
Measurement: gene expression by L1000 assay

Increased expression (180):
ELL2, USPL1, KLF9, APOE, FOXN3, NPC2, EPX, ARL8B, IKZF5, SH3BGR, MPC1, IDI1, STXBP1, PPP6C, SNX3, ALDH2, TMEM38B, SERPINB8, ERO1B, IFI30, PIGA, MCOLN3, OSER1, PDK4, KDELR2,
CHKA, ARL6IP1, EGF, FTL, MAP1LC3B, MICB, APOC2, KCTD5, MAP3K13, CYBRD1, SNX16, LYZ, SDC2, DGKI, EIF2AK3, TENT5A, DGKD, PDP1, B4GALT1, SIDT1, HSPA2, CEMIP2, CKS2, MTMR12, CEBPG,
FZD7, SORT1, DNAJC3, MT3, TIPARP, CGGBP1, ACSS3, USP36, FCGBP, P2RX2, MREG, TGFB2, TLE3, CCL14, TGFBR1, HSPA5, PRG3, VPS37B, FKBP1A, KAT8, CCNK, GLOD4, LTF, ZNF331, RGS2,
DHCR7, TSPAN13, TM4SF5, PRG2, HERPUD1, SERP1, APOC1, DDIT4, SULT1A2, SETMAR, HIPK3, ACBD3, CAMP, CCDC6, UBA6, RCAN1, LDAF1, DCXR, SSBP2, CD68, UGGT1, ARMCX1, CRYL1, SLC30A5, EPB41L4A,
IL6ST, CSTA, ZNF10, LGMN, PLD1, CARS1, CPE, WDR25, MARCKSL1, UAP1, PLEKHF2, BLVRB, GSR, PTP4A1, NPL, CHORDC1, FCGRT, YKT6, MS4A6A, MARCHF6, EAF2, P4HA1, CPVL, PREPL, ABHD3,
PRKAB2, KITLG, OSTM1, AGO3, HPCAL4, PDE5A, SUN1, SLN, ANKRD12, PJA2, SNAI1, GLUL, ARHGAP12, UGCG, SPRING1, ATP6V0D1, ATP6V0B, PEG10, LGALSL, NDRG1, PDIA6, C3orf52, JOSD1, UST, KLHL24,
ATF3, HDAC2, STAG3, CREB3, ATP4A, NOSIP, AHCYL2, ATP7A, GUK1, SC5D, IFNGR1, GCNT2, TXLNG, OGA, MAP3K1, DNAJB9, GPX3, PADI2, CDK2AP2, CLCNKB, BIRC3, RPS6KB1, DNAJB4, LGALS3, PDK3,
MAX, AP1S2, CORO1C, NANS, FERMT2

Decreased expression (239):
LPAR2, WDR77, PMAIP1, GTPBP3, KCNK15, TYMS, MCM3, APOL1, CEP41, CARD10, SLCO1A2, DNAJC16, KIF3B, LARS2, FANCE, UPK1B, PSG1, PDE4C, UBE3C, SLC16A5, UMPS, UPK3B, STX16, AFG3L2, BRD7,
PGS1, BMS1, EGFL6, MCTP2, EHD3, SLC34A2, NCOA6, NPY5R, GPSM2, KCNJ2, TP53BP1, PCBP4, DDB2, CD248, WT1-AS, ZNF135, HPS6, EIF4ENIF1, C10orf95, NLRX1, UBE2D2, KDM8, CYBC1, EPN3, ATR,
FES, TNIP3, KIR2DL4, GPR161, RASSF9, PLAGL1, SMARCC2, MMP24, WNT2, TFCP2, YEATS2, TUBGCP4, OR1E1, MYG1, RPP38, CSTPP1, SYT13, ZNF783, PHACTR4, DAPP1, MECOM, SUGP2, LRRC41, HOOK1, ZNF611,
ATXN2, C1orf216, SPG11, LRRK1, PGBD5, TRAM2, FASTKD2, LIG3, INHBC, ACIN1, GPR171, XYLT2, PODNL1, ATXN8OS, AVEN, MAPK9, PAQR4, NDUFB2-AS1, KRT18, RFXANK, MME, GDF10, ISLR, SLC28A1, ELAC2,
SPN, DHRS1, INO80D, HOXA10, CCN6, ADGRA2, GAREM1, PROM1, DDX52, CYP2B6, BABAM1, HDAC9, SFTPA2, GRM8, CTBP1, KCNA1, KCNA5, FPR2, ADCK2, MRPL16, IQSEC3, TMEM109, NELFA, NSD1, LCMT2,
GMIP, GPR153, NOTCH3, MXRA5, CCND1, CTDP1, PTGIS, AMACR, DDX23, SETD1B, L2HGDH, CTPS1, FBXW4P1, PHLDA3, CCKAR, ENGASE, CEP192, COQ9, EFNA5, HTR3A, NDE1, EXTL3, SPON2, TASL, SYNRG,
BTG2, CCDC51, PRRG4, SH3TC2, PSMD11, TEC, MPZL2, POLL, ADARB2, ZNF426, TBX6, GSTK1, SCAF11, CYP4F3, EVA1B, DFFB, PTPRD, PKP4, PIGZ, TRIM44, SEC62, PRND, NFS1, SMARCE1, TOE1,
RBM23, NDNF, PTPRU, PRKY, RASL12, UNC119, FSCN1, SLC15A1, GSS, RPAP1, MEAK7, ICMT, HARS2, EVPL, PTH2R, EFR3B, KHDRBS2, IL15RA, ZNF767P, NALF1, MMP14, KCNH6, CDC16, ARFGEF1, ADGRL2,
OR2F1, SLC4A2, NEMF, SRSF4, CSTF1, SSH3, MFAP4, PTPN2, IL20RA, TMEM161A, C6orf47, ERCC3, SHBG, FBXW12, DNAAF8, TBL1Y, FH, ERAP2, ASIC1, RAB15, CHRNB3, MSL1, DENND2D, OR12D2, SMAD6,
TRIOBP, FCAR, LAMA5, OTOF, CST1, MMP26, TUBGCP3, XRCC1, RAB22A, PGAP2, MUS81, SLC6A3, CMAS, CDC42BPA
